# BA-84-TD72_0.1uM

Organism: Homo sapiens
Source: Harmonizome dataset NIBR DRUG-seq U2OS MoA Box Gene Expression Profiles
Set type: drug perturbation
Association: gene-drug perturbation associations by differential expression of gene following drug perturbation
Measurement: gene expression by RNA-seq

Dose=0.1uM, Azd-8055, mTOR Complex 2 (mTORC2) Inhibitors;catalytic mTOR inhibitor;mTOR Complex 1 (mTORC1) Inhibitors targeting MTOR (Novartis, 25262965)

Increased expression (128):
RPL13A RPL18 C19orf33 RPL36 RPL18A MT2A COX8A RPS18 THOC6 RPS19 RPL28 RPL38 CTSB TMEM258 RPS5 RPL41 OST4 SELENOM APRT RPS28 RPL19 MFAP2 KISS1 SSR4 RPL15
FAU NDUFA3 MRPL13 COX5B CSNK2B RPS27 RPL7A UXT SMIM29 RPS10 PHPT1 COX6B1 RPS11 BLOC1S1 S100A6 RPS15 SERF2 PCLO RPL37 C5orf46 C12orf57 RPLP1 FES RPL35A RPL10A
SELENOW RPL37A LY6E ACAP1 GPX4 RPL23 TAGLN MICOS13 DPM3 TIMP1 KRT17 MT1E RPS13 PMEPA1 TUBB MZT2B NSMCE1 TSTD1 NDUFA11 PRAF2 KIAA1210 LSM7 IFITM3 VPS28 ITGB5
SNRPD2 C6orf15 MYL2 CARHSP1 ZNF721 UBA52 CD151 ARHGAP40 NAA38 DNPH1 FXYD6-FXYD2 EGFL7 SDC4 NDUFB11 CLTA PEF1 NUDT8 CRTAP HBA2 TNFRSF12A AP1S1 ETHE1 CST3 RPS9 TMEM101
IL18 NME3 IFITM2 PSME1 RNF181 GRN HAGHL MAGED1 GAS6 RPLP2 PCMTD1 RNF5 RPL31 TEX10 MIEN1 COL4A2 S100A11 TMEM190 PDE4C CDCA4 LPCAT4 NOL4 UBL7 TMSB10 NNMT
SLC25A23 PFN1 METTL26

Decreased expression (199):
DDIT4, SLC2A8, CCND2, HSPA1A, EBNA1BP2, JPT1, DHRS2, SRSF9, MED10, TIMM29, PPIL2, SCD, TUBB4B, MIGA2, REEP4, P4HA2, SDF2L1, DNAJC5, TARDBP, ATMIN, PLCXD1, PSMD2, CD276, ANKRD39, ANKRD11,
XRCC6, ATP5F1B, MAGEA3, TFDP1, SRSF4, C14orf119, EIF2S1, PCYOX1, METTL2A, HAUS8, UQCRFS1, NME1-NME2, COX7C, TXNL4A, FASN, DPH3, FAM107B, TMEM53, RPUSD2, PRDX1, KRT10, NDUFAF8, PSMA7, VCP, UPP1,
CLDN4, ATRIP, HNRNPA2B1, SMIM44, SNAP47, TMEM109, ZFYVE26, PSMD3, RNF121, HNRNPM, DNAJA1, ESYT1, UTP25, HSPA8, TMSB4X, MCM3, UACA, TFPT, SRSF3, MTHFD1, DUSP14, ZDHHC16, ARMH3, SBF1, ITGB1BP1,
TOMM22, LOC112694756, SSRP1, STIMATE, CCT2, ARFGAP1, SRFBP1, CCT4, EME1, SMARCA4, S100A10, DNTTIP1, PHGDH, MAPKAPK2, YBX1, CCT6A, KPNA2, SRP14, CDC123, GAR1, HIGD1A, NDUFB8, ATP5MC3, ZMPSTE24, DDX56,
JTB, RAD21, RPN1, HINT1, KCTD14, LRRC37B, EIF3I, ZNF74, HOOK2, ANKRD52, RTCB, PSMB7, TIPRL, ATP6V1H, GNB1, PSMC3, RAB11A, RAB5IF, CEBPB, ANXA1, PSMC5, SNRPC, ELAVL1, NEIL3, GLYR1,
MTHFD2, TUBA1B, MBD1, PSMD8, MRPL48, RNASET2, BTG2, POP5, KIAA0232, CDCA3, PUF60, BIRC5, PTGES2, ZMYND19, LRRC59, PRPF6, UFD1, CSTF1, NAP1L4, HDGF, TRMT10C, EGLN2, PIAS1, NDN, DEF8,
GNPAT, SF3B2, MMACHC, LDHB, IKBIP, GSK3B, CSTF2, AGAP3, AMPD2, POLR2E, CCND3, WDR54, GDE1, MRPL35, YWHAZ, LAMTOR5, PTPMT1, HRCT1, PDCD6IP, UQCRC1, DDB2, SIK2, PPP2R5B, RNASEH1, PGK1,
EIF4A3, DPP3, TTC1, GSN, MKNK2, CAPN2, DHX9, PHLDA1, PRR13, IDH1, SLC25A26, OGFOD1, PJA1, RPS6KA1, TCF15, FDXR, COA7, CCT7, NDUFS2, COG3, TUB, ZBTB40, EEF1E1, NCOR1

Link: https://pubchem.ncbi.nlm.nih.gov/compound/25262965
